# Fingolimod (hydrochloride)_RPMI-7951

Organism: Homo sapiens
Source: Harmonizome dataset Tahoe Therapeutics Tahoe 100M Perturbation Atlas
Set type: drug perturbation
Association: gene-drug perturbation associations by differential expression of gene following drug perturbation
Measurement: gene expression by RNA-seq

Fingolimod (hydrochloride) perturbation in RPMI-7951 cell line (Tahoe Therapeutics)

Increased expression (100):
- FN1 (fibronectin 1)
- PGK1 (phosphoglycerate kinase 1)
- ITGB1 (integrin subunit beta 1)
- GOLGA4 (golgin A4)
- HSPA5 (heat shock protein family A (Hsp70) member 5)
- ZNF292 (zinc finger protein 292)
- STC1 (stanniocalcin 1)
- HSP90B1 (heat shock protein 90 beta family member 1)
- UBR5 (ubiquitin protein ligase E3 component n-recognin 5)
- RBM39 (RNA binding motif protein 39)
- MYH9 (myosin heavy chain 9)
- NAMPT (nicotinamide phosphoribosyltransferase)
- KDM3A (lysine demethylase 3A)
- NDRG1 (N-myc downstream regulated 1)
- ERO1A (endoplasmic reticulum oxidoreductase 1 alpha)
- HIF1A (hypoxia inducible factor 1 subunit alpha)
- HNRNPA2B1 (heterogeneous nuclear ribonucleoprotein A2/B1)
- SETD5 (SET domain containing 5)
- CD109 (CD109 molecule)
- ELL2 (elongation factor for RNA polymerase II 2)
- FNDC3B (fibronectin type III domain containing 3B)
- KMT2E (lysine methyltransferase 2E (inactive))
- ESYT2 (extended synaptotagmin 2)
- SPTBN1 (spectrin beta, non-erythrocytic 1)
- DSCAM (DS cell adhesion molecule)
- HNRNPU (heterogeneous nuclear ribonucleoprotein U)
- XPO1 (exportin 1)
- HELZ (helicase with zinc finger)
- LCORL (ligand dependent nuclear receptor corepressor like)
- RLF (RLF zinc finger)
- BRWD3 (bromodomain and WD repeat domain containing 3)
- ERRFI1 (ERBB receptor feedback inhibitor 1)
- GARS1 (glycyl-tRNA synthetase 1)
- RBPJ (recombination signal binding protein for immunoglobulin kappa J region)
- TMF1 (TATA element modulatory factor 1)
- CENPF (centromere protein F)
- ATP13A3 (ATPase 13A3)
- INSIG2 (insulin induced gene 2)
- OGA (O-GlcNAcase)
- PLOD2 (procollagen-lysine,2-oxoglutarate 5-dioxygenase 2)
- FAM13A (family with sequence similarity 13 member A)
- SPAG9 (sperm associated antigen 9)
- PPP2R2A (protein phosphatase 2 regulatory subunit Balpha)
- UBA6 (ubiquitin like modifier activating enzyme 6)
- TFG (trafficking from ER to golgi regulator)
- GBE1 (1,4-alpha-glucan branching enzyme 1)
- ANLN (anillin, actin binding protein)
- SUCO (SUN domain containing ossification factor)
- YEATS2 (YEATS domain containing 2)
- SRP54 (signal recognition particle 54)
- CALU (calumenin)
- RTN4 (reticulon 4)
- CANX (calnexin)
- MCTP2 (multiple C2 and transmembrane domain containing 2)
- BNIP3 (BCL2 interacting protein 3)
- BNIP3L (BCL2 interacting protein 3 like)
- WAC (WW domain containing adaptor with coiled-coil)
- WSB1 (WD repeat and SOCS box containing 1)
- LDHA (lactate dehydrogenase A)
- CDC73 (cell division cycle 73)
- SNAP25 (synaptosome associated protein 25)
- NUP58 (nucleoporin 58)
- HSP90AB1 (heat shock protein 90 alpha family class B member 1)
- YWHAQ (tyrosine 3-monooxygenase/tryptophan 5-monooxygenase activation protein theta)
- COPB1 (coat protein complex I subunit beta 1)
- TPX2 (TPX2 microtubule nucleation factor)
- NGLY1 (N-glycanase 1)
- COPA (coat protein complex I subunit alpha)
- CTNNB1 (catenin beta 1)
- KMT2C (lysine methyltransferase 2C)
- QKI (QKI, KH domain containing RNA binding)
- FMNL2 (formin like 2)
- TRA2A (transformer 2 alpha homolog)
- EYA1 (EYA transcriptional coactivator and phosphatase 1)
- MYOF (myoferlin)
- NCOA3 (nuclear receptor coactivator 3)
- GFPT1 (glutamine--fructose-6-phosphate transaminase 1)
- HOOK2 (hook microtubule tethering protein 2)
- P4HA1 (prolyl 4-hydroxylase subunit alpha 1)
- USP3 (ubiquitin specific peptidase 3)
- CALM2 (calmodulin 2)
- BIRC6 (baculoviral IAP repeat containing 6)
- NPM1 (nucleophosmin 1)
- HDLBP (high density lipoprotein binding protein)
- OGT (O-linked N-acetylglucosamine (GlcNAc) transferase)
- MORF4L2 (mortality factor 4 like 2)
- YWHAZ (tyrosine 3-monooxygenase/tryptophan 5-monooxygenase activation protein zeta)
- RAD21 (RAD21 cohesin complex component)
- RYBP (RING1 and YY1 binding protein)
- FNIP1 (folliculin interacting protein 1)
- HMGB2 (high mobility group box 2)
- MINDY2 (MINDY lysine 48 deubiquitinase 2)
- MEF2A (myocyte enhancer factor 2A)
- NOP58 (NOP58 ribonucleoprotein)
- TBL1XR1 (TBL1X/Y related 1)
- FAM162A (family with sequence similarity 162 member A)
- FXR1 (FMR1 autosomal homolog 1)
- PUM2 (pumilio RNA binding family member 2)
- SEC24D (SEC24 homolog D, COPII component)
- BHLHE40 (basic helix-loop-helix family member e40)

Decreased expression (100):
HLA-B, SPARC, VIM, TMSB10, COL1A1, B2M, MT2A, SERPINE1, IFI6, FTL, COL1A2, CDH13, GAPDH, HLA-A, EGR1, NAV1, TGFBI, TIMP1, RPL35A, APCDD1L, FRMD4A, NRP1, IGFBP3, IFITM3, PARP14,
GLIS3, RPLP1, PTPRG, LOC102724023, HLA-C, HSP90AA1, SP100, MARCKS, MAGI2, RPS19, POTEF, INHBA, RSAD2, FHIT, CST3, IFI44L, COL6A1, ZC3HAV1, RIGI, IMMP2L, COL5A3, PITPNC1, ITPR1, PLOD1, FTH1,
HELZ2, HDAC9, S100A6, ITGA11, PHLDA1, ZBTB20, S100A9, IL1B, C1R, RPL31, COL5A1, RPS17, EML5, RPS21, ZFP36L1, RPL28, ADAMTS6, TNS3, EIF2AK2, RPL23, EPSTI1, YWHAB, S100A11, MMP2, IFI16,
SH3BGRL3, PLSCR1, TMEM178B, ACTG1, IFIH1, LGALS3BP, PFN1, TNNC1, EIF4G3, AGAP1, TENT5A, RNF213, MX1, COL6A2, SLIT2, SUMF1, ISG15, SAMHD1, ARL4C, RPL9, F3, IFITM1, FOSL1, CCND1, IQCJ-SCHIP1
